Organism: Homo sapiens
Source: Enrichr library LINCS L1000 Chem Pert
Set type: genes differentially expressed after treatment with a drug or compound
Resource: https://clue.io/

Up-regulated or higher (159):
AASS, ABCA4, ABCD3, ACSL1, ADAMTS7, ADCY2, ADH5, AKR1C3, ALDH18A1, ANK1, ANO1, ANO2, APMAP, APOE, APPBP2, ARHGEF10, ART1, ATG12, ATG9A, ATP5MJ, AURKA, B9D2, C11orf71, C5, CACNA1I,
CALM1, CASP10, CBLL1, CCDC59, CCDC92, CD93, CDC14A, CDC14B, CDC25B, CDHR1, CERS4, CORO1A, COX7A2, CTTN, CUL9, DCAF10, DCAF11, DCK, DFFB, DICER1, DNAJC6, DPY19L2P2, DTNA, EDA2R, EDDM3B,
ENPP1, ERAL1, ERC2, ERLIN1, FAIM, FBXL12, FLJ42627, FOXC2, GABRB3, GAPDH, GHR, GOLGA1, GRN, HADHA, HAVCR1, HLA-DRA, HLA-DRB4, HSP90B1, IDH3B, IQGAP1, ISL1, ITGBL1, KANSL2, KDM4A, KIR2DS5,
LONP2, LOXL2, LSM14A, MAP2K3, MTMR4, NFKBIA, NKAPD1, NOX4, NPR2, NPR3, NPY, NR4A1, NRF1, OGFRL1, P4HTM, PAX4, PCDH1, PKP3, PLCE1, PLOD2, PLP1, PLS3, PLSCR2, PLXDC1, PLXNA1,
PLXNB1, PODXL, POLR3F, PPP1R14B, PPP2R5B, PRCP, PSMB8, PTGDR, PTK2B, PTPN22, PTPRC, QKI, RAB2A, RAP1GAP, RBM15B, RFPL2, RFX1, RGS5, RNASEH2A, RPL18, RPL31, SIKE1, SIRT3, SKIC2, SLC22A1,
SLC29A1, SLC2A6, SLC30A10, SLC38A7, SLC3A2, SMYD3, SNCA, SNHG32, SOD2, SOX11, SPACA9, SPAG7, SPDL1, SPINK2, SPPL2B, SQLE, SRC, SRGN, SRPK3, SSTR3, STIMATE, SYK, SYNGR3, SYTL2, TANK,
TCP11L1, TLCD3A, TMEM230, TMEM97, TOR1AIP1, UBQLN2, WASHC3, WWC2, ZC3H7B

Down-regulated or lower (94):
- DCLK2 (doublecortin like kinase 2)
- AKR1C1 (aldo-keto reductase family 1 member C1)
- ZNHIT2 (zinc finger HIT-type containing 2)
- PYGL (glycogen phosphorylase L)
- CDK1 (cyclin dependent kinase 1)
- NGRN (neugrin, neurite outgrowth associated)
- ZZEF1 (zinc finger ZZ-type and EF-hand domain containing 1)
- FOXD2 (forkhead box D2)
- DDX19A (DEAD-box helicase 19A)
- RAI14 (retinoic acid induced 14)
- TMEM242 (transmembrane protein 242)
- HMGCR (3-hydroxy-3-methylglutaryl-CoA reductase)
- H2BC8 (H2B clustered histone 8)
- VAT1 (vesicle amine transport 1)
- ACSL5 (acyl-CoA synthetase long chain family member 5)
- COASY (Coenzyme A synthase)
- ABCA8 (ATP binding cassette subfamily A member 8)
- GFI1B (growth factor independent 1B transcriptional repressor)
- BCKDHB (branched chain keto acid dehydrogenase E1 subunit beta)
- FBP2 (fructose-bisphosphatase 2)
- FER1L4 (fer-1 like family member 4 (pseudogene))
- BTF3 (basic transcription factor 3)
- CD86 (CD86 molecule)
- DUSP4 (dual specificity phosphatase 4)
- ZNHIT6 (zinc finger HIT-type containing 6)
- BCAT1 (branched chain amino acid transaminase 1)
- AKR7A3 (aldo-keto reductase family 7 member A3)
- CMPK1 (cytidine/uridine monophosphate kinase 1)
- ZSCAN12 (zinc finger and SCAN domain containing 12)
- CYB5B (cytochrome b5 type B)
- TPD52L2 (TPD52 like 2)
- TASP1 (taspase 1)
- CADM3 (cell adhesion molecule 3)
- BLNK (B cell linker)
- PLXND1 (plexin D1)
- CASP3 (caspase 3)
- UBE3C (ubiquitin protein ligase E3C)
- CASP2 (caspase 2)
- ANXA2P3 (annexin A2 pseudogene 3)
- MAPKAPK2 (MAPK activated protein kinase 2)
- ZSCAN16 (zinc finger and SCAN domain containing 16)
- HNRNPH2 (heterogeneous nuclear ribonucleoprotein H2)
- ZMYM2 (zinc finger MYM-type containing 2)
- IGSF3 (immunoglobulin superfamily member 3)
- GATA2 (GATA binding protein 2)
- LSR (lipolysis stimulated lipoprotein receptor)
- SMNDC1 (survival motor neuron domain containing 1)
- WNT6 (Wnt family member 6)
- ABHD2 (abhydrolase domain containing 2, acylglycerol lipase)
- DCAF6 (DDB1 and CUL4 associated factor 6)
- ZNF783 (zinc finger protein 783)
- DZIP3 (DAZ interacting zinc finger protein 3)
- AURKA (aurora kinase A)
- ATP5PD (ATP synthase peripheral stalk subunit d)
- ARFIP1 (ARF interacting protein 1)
- CAPRIN2 (caprin family member 2)
- ZNF862 (zinc finger protein 862)
- CISD1 (CDGSH iron sulfur domain 1)
- NIBAN1 (niban apoptosis regulator 1)
- ACOT7 (acyl-CoA thioesterase 7)
- FBN2 (fibrillin 2)
- JADE2 (jade family PHD finger 2)
- HESX1 (HESX homeobox 1)
- GNA11 (G protein subunit alpha 11)
- ZNF79 (zinc finger protein 79)
- CALM3 (calmodulin 3)
- CYP1A1 (cytochrome P450 family 1 subfamily A member 1)
- BACE2 (beta-secretase 2)
- ZNF148 (zinc finger protein 148)
- EXO5 (exonuclease 5)
- RGS10 (regulator of G protein signaling 10)
- EFCAB14 (EF-hand calcium binding domain 14)
- GRM2 (glutamate metabotropic receptor 2)
- CPNE3 (copine 3)
- RECK (reversion inducing cysteine rich protein with kazal motifs)
- ME2 (malic enzyme 2)
- FABP7 (fatty acid binding protein 7)
- GABRQ (gamma-aminobutyric acid type A receptor subunit theta)
- ZYX (zyxin)
- GPRC5B (G protein-coupled receptor class C group 5 member B)
- COPB2 (coat protein complex I subunit beta 2)
- BLOC1S1 (biogenesis of lysosomal organelles complex 1 subunit 1)
- ZNF787 (zinc finger protein 787)
- DPP6 (dipeptidyl peptidase like 6)
- CABIN1 (calcineurin binding protein 1)
- BAX (BCL2 associated X, apoptosis regulator)
- ARFGEF1 (ARF guanine nucleotide exchange factor 1)
- DOK1 (docking protein 1)
- C2CD2 (C2 calcium dependent domain containing 2)
- TLR4 (toll like receptor 4)
- ARPC2 (actin related protein 2/3 complex subunit 2)
- ZNHIT3 (zinc finger HIT-type containing 3)
- KARS1 (lysyl-tRNA synthetase 1)
- NUS1P3 (NUS1 pseudogene 3)

Set: CPC009 VCAP 24H-BRD-K14027855-10.0
